Organism: Homo sapiens
Source: Enrichr library LINCS L1000 Chem Pert
Set type: genes differentially expressed after treatment with a drug or compound
Resource: https://clue.io/

Up-regulated or higher (153):
EPN2, PRB1, UBE2L6, FUBP1, C5, ABHD2, ERLIN1, CASP10, CFH, BUB1, FAM184A, DICER1, GDI2, CFHR4, PPP1R14B, RPA1, SLC3A2, REEP4, POLE2, WSB2, DSC2, BSPRY, EML3, EDA2R, SPINK2,
RRP8, PHGDH, WASHC4, PLXNA1, APOL5, AGPAT5, HSP90B1, CCL25, FNBP1, PODXL, POLD4, SOX11, CDKL1, CASKIN2, HSPH1, FBN1, ABR, BMAL1, FGF21, IARS1, ADCYAP1, RNH1, FSCN1, POLG2, CLN3,
ITGA10, APOC4, ADRB2, PTK2B, EZH1, STIMATE, TMEM258, GALK1, MNAT1, CNTN1, ASGR2, GID8, FDFT1, CCDC144A, SGF29, CCR3, RFPL2, ATG4B, GADD45A, HLTF, SLC22A1, CELF1, DNMT3L, CMAHP, ZDHHC6,
CYP2W1, WNT7A, CHST5, HEPH, SSBP2, DTX3, AKAP8L, ATP11B, NPEPL1, RPL18, BCL10, CCDC87, GYG1, PKLR, MELK, RITA1, TRMO, ACP2, RFX1, SSTR3, GPRASP1, CDC14A, NRP2, ENSA, SPPL2B,
YJU2, RPA2, DNAJC6, PLS1, RNF34, AKAP9, FKBP15, LAMA3, CD40, ACTN2, CDHR1, HCRTR2, NREP, TMEM39B, RREB1, JUN, FCAR, FUS, ASRGL1, CZIB, TPM1, CSHL1, CD81, KDM4B, IAPP,
HDAC1, ZNF586, RGS5, SLC30A10, PKP3, SIKE1, CTBP2, STX1A, FGA, SLC38A7, RETREG2, FRS3, IGHM, CNGB3, OGG1, SOD2, MPC2, ABHD4, HNRNPH2, CHEK1, EDA, INVS, HLA-B, DPM2, ACP1,
ZW10, PRKAG2, CASP1

Down-regulated or lower (44):
DPYSL4, PPP1R17, COX5A, ASAP3, CCR1, HAVCR1, FOXM1, SYNRG, SMNDC1, CCDC81, CEP164, TANC2, ADCK2, EPB41L1, CEP85, DNAJB5, PPP6R1, CARMIL1, TALDO1, ASAP2, ZNF629, ANKRD34C, CHRNG, DTNA, BBS4,
ALOX5AP, ITCH, ATP2A3, BABAM2, MTCL1, APLNR, NOS3, TCF20, PRPF18, HTR5A, BHLHE40, GZMK, ARHGAP35, DYRK1B, NPR2, OXSM, AMDHD2, NUDT21, LINC01565

Gene list: CPC015 HT29 6H-geldanamycin-10.0
